Set: LJP006 LNCAP 3H-AT-7519-0.12
Species: Homo sapiens
Database: Enrichr library LINCS L1000 Chem Pert
Set type: genes differentially expressed after treatment with a drug or compound
Resource: https://clue.io/

Up-regulated or higher (37):
WASF3 CLDN3 COL6A1 ECHDC2 RPL37A IFITM2 MEIS1 MUC16 SLC39A8 IGFBP2 KRT8 FOLR1 CARMIL1 SSBP2 GRHPR PCSK6 FOSB PAPSS2 ALOX5AP COL6A2 CXCL5 MATN2 PPL PRDX2 ASS1
CLIC5 ATP6V0E1 IFITM1 ALDH5A1 IFITM3 LAPTM4B CDC42 ST14 TRAPPC6A SLPI SLC26A2 CHEK2

Down-regulated or lower (53):
- AKAP12 (A-kinase anchoring protein 12)
- SH3BP4 (SH3 domain binding protein 4)
- DUSP3 (dual specificity phosphatase 3)
- GSTM3 (glutathione S-transferase mu 3)
- DKK1 (dickkopf Wnt signaling pathway inhibitor 1)
- SOX9 (SRY-box transcription factor 9)
- RHOB (ras homolog family member B)
- EFHD1 (EF-hand domain family member D1)
- ALOX15B (arachidonate 15-lipoxygenase type B)
- CCNF (cyclin F)
- KLF4 (KLF transcription factor 4)
- CHIC2 (cysteine rich hydrophobic domain 2)
- GATA2 (GATA binding protein 2)
- CASP10 (caspase 10)
- TFAP2A (transcription factor AP-2 alpha)
- IGFBP5 (insulin like growth factor binding protein 5)
- JADE2 (jade family PHD finger 2)
- SATB1 (SATB homeobox 1)
- TOX3 (TOX high mobility group box family member 3)
- ARID1A (AT-rich interaction domain 1A)
- NEFL (neurofilament light chain)
- MAT2A (methionine adenosyltransferase 2A)
- SESN1 (sestrin 1)
- ZFP36L2 (ZFP36 like 2 zinc finger CCCH-type)
- SYBU (syntabulin)
- CD200 (CD200 molecule)
- SERPINB2 (serpin family B member 2)
- DLX2 (distal-less homeobox 2)
- AZGP1 (alpha-2-glycoprotein 1, zinc-binding)
- SPEN (spen family transcriptional repressor)
- N4BP2L2 (NEDD4 binding protein 2 like 2)
- SLC38A2 (solute carrier family 38 member 2)
- OPN3 (opsin 3)
- MAFB (MAF bZIP transcription factor B)
- GADD45A (growth arrest and DNA damage inducible alpha)
- MME (membrane metalloendopeptidase)
- SCGB2A2 (secretoglobin family 2A member 2)
- SCN3A (sodium voltage-gated channel alpha subunit 3)
- LRIF1 (ligand dependent nuclear receptor interacting factor 1)
- TBX3 (T-box transcription factor 3)
- IGKV4-1 (immunoglobulin kappa variable 4-1)
- IGHM (immunoglobulin heavy constant mu)
- GATA3 (GATA binding protein 3)
- CCNG2 (cyclin G2)
- KDM3A (lysine demethylase 3A)
- DEPP1 (DEPP autophagy regulator 1)
- EIF5 (eukaryotic translation initiation factor 5)
- GNAI1 (G protein subunit alpha i1)
- CDC25A (cell division cycle 25A)
- CXCL13 (C-X-C motif chemokine ligand 13)
- NEDD9 (neural precursor cell expressed, developmentally down-regulated 9)
- HERPUD1 (homocysteine inducible ER protein with ubiquitin like domain 1)
- WNT5A (Wnt family member 5A)
